BRD-A25537246
Homo sapiens, Harmonizome dataset LINCS L1000 CMAP Chemical Perturbation Consensus Signatures

Set type: small molecule perturbation
Association: gene-small molecule associations by differential expression of gene following small molecule perturbation
Measurement: gene expression by L1000 assay

Increased expression (286):
RXYLT1, GJC1, ERVMER34-1, FCMR, LGALSL, C3orf52, POLR2J2, POLR2D, ATXN7L1, R3HCC1L, KRT33A, FGF3, COQ6, ORMDL2, TMA7, ZNF614, SKIC8, ITGAE, LHX6, TAF9B, NUTF2, SNRNP40, EMCN, ZNF35, ELP5,
ATP5F1E, ENSA, SLC6A7, TRAPPC2L, MRPS18A, H4C7, EIF5A, NCBP2, TACO1, TRNAU1AP, CINP, IL18, SYNGR4, EIF5A2, NOVA2, DISC1, PRDX6, BMP3, NDUFB4, YY1, HESX1, ADIPOQ, DNAJC15, WDR76, TOMM22,
APRT, JAM2, BNIP1, MRPS7, MALL, PDPN, RAP1B, NDUFAB1, BCAP29, MTMR12, ACOT9, GRK1, SIVA1, GRPEL1, COQ2, PRKAA1, METTL16, IGFLR1, KLK15, NDUFS6, NDUFC1, MYH7, ACP1, RLBP1, CDH5,
CRADD, SERF2, ALOX12B, RPS6KA6, NELL1, BTNL3, AP1S1, BTNL8, COL17A1, SSR4, HADHA, RPL3L, GMFG, CATSPERG, BAIAP2, ATP5PD, HTR4, MTA2, AVPR2, CIDEA, PLP1, ATP5PO, DLX4, ABCF2, DHODH,
EPHA5, RAB30, DCUN1D4, FAM162A, EYA4, DUSP21, MED31, DDA1, COQ3, DECR1, PAX3, FRS2, SSR1, CDH10, ITPKA, RNASEH1, MC3R, AKIRIN1, EDN3, FHL1, PDE2A, MCHR1, HUS1, MED28, DDT,
NPM3, KCNN1, MAGEC2, FOXD2, TBXAS1, TFAP2A, FAM215A, UQCRQ, CCT8L2, CCT2, PPP1R17, ZNF79, LLPH, ANTXR1, TIPIN, PPCS, NCS1, KMT5A, NEUROG2, LSM2, EDC3, DKK3, SSTR1, LHX2, TRIM14,
SIRPA, WNT1, CITED1, GPR37, TIGAR, GJA5, MTERF4, ARF5, ADRB2, ANTKMT, HRC, PRPS1L1, GNS, SPINK2, RNF14, ADAMTSL2, NDUFA6, MYCBP, ETS1, IFT56, TP53AIP1, COX5B, TRPM8, EEF1B2, CMC2,
DAZAP2, LAMTOR2, RAC3, CA3, LAGE3, FKBP5, RAD51B, IDH3A, PDCD1, PRM1, XPO4, CDK5, SH2D3A, PXMP4, JPT1, MAPKAPK5-AS1, OAZ3, PIAS2, ZSCAN12, ZNF550, GUF1, RAMP2, ZMAT5, TLX3, IPO8,
MLN, SIGLEC7, CORO1C, SLC25A3, TAGLN2, PAK1IP1, IL17RC, NAA10, PCDH8, SH3TC1, CADM4, ZNF343, ASIP, NDUFB3, DNAJB5, TSLIG2, GRAP, COL9A1, ABCD1, RGS20, AVP, ZNF134, STAT3, GPC5, MRPS10,
UQCR10, ASB7, FKBP1A, BRINP3, ZNF354A, TNNI3, PARPBP, ATG12, C12orf43, ALX4, TMX2, USP46, GNMT, HERC2P3, CHAD, HSBP1, CNBP, HPCAL1, TYROBP, DOT1L, CWF19L1, GINS4, NPHS1, QPCTL, HPSE,
CRYBA1, PRLH, ATPAF2, WIF1, MRPL42, RNF141, KRTAP2-4, DNAJC8, CADM3-AS1, GRIA1, POLR2J, AP4S1, ELOA2, ZNF391, ERI3, ATP5MF, ELOVL4, ATP5MC3, SLC25A23, ATG3, TREX2, DNAJC17, CCDC177, TMEM208, CD44,
CD36, GPR176, SMPD2, CAMK4, NAGPA, MAD2L1BP, CDCA4, GUCY1B2, GRTP1, RPAIN, STAT2

Decreased expression (197):
PHF3, SENP6, FCHSD2, PCF11, KEAP1, PPFIBP2, NCOA1, SLC38A10, BLTP1, RPA1, PPFIA1, EPB41L2, UPF3A, PFN2, LY75, HTATSF1, SQSTM1, H6PD, AMT, YEATS2, ARAP1, OXSR1, SYT11, H2AX, WDFY3,
GCLM, TOP2A, ELMO1, KMT5B, DNAJC13, C2orf68, EXTL2, KCTD7, CTSL, UPK2, CPSF4, TLN2, TCEAL4, WIPF2, ZNF318, CENPF, ATP2C1, SYF2, APPBP2, ZBTB38, ZNF146, MAGEF1, NPR2, GDF15, FBRS,
ARMCX2, CDK13, TOMM70, SMC3, GTF2E2, TXNRD1, CDK14, TNKS, RGN, USP47, PHLPP1, ACVR2B, MAN1C1, KCNS3, GSPT2, KAZN, NUMA1, TPM1, TMCC2, DNTTIP2, ZNF85, TUT4, COPB2, SIPA1L1, ZNF451,
SOCS1, PDS5A, RBM4B, NUP62, KIF1B, SF3B2, TMEM260, THAP12, CRISP3, TSPYL5, S100PBP, C2, TENM4, MIS18BP1, LINC01963, RBM12B, PPME1, TP53BP2, TBCB, FADD, RTN3, SLAMF1, STXBP3, AFG3L2, DTX4,
PRKCI, ERBB4, TRPV1, USP22, WEE1, SIK3, TYK2, PABPC1, AVL9, KAT6B, TBC1D8B, PMPCA, EDRF1, RBPJ, KLHL3, SORL1, BBS1, ITSN2, MEPCE, FANCG, RBPMS, ILF3, SLC39A6, ATP6V1B1, PLAA,
RBM15B, RNF19B, MAGED1, XPC, DDB2, FAM171A1, FARP1, CDKN1B, SERPINH1, VPS13B, ZNF862, KIF2C, MPZL1, RALBP1, TTC28, SKIC3, MARCHF8, SLC11A2, EP400, GLG1, TOX3, CDH11, GCNT1, DNMT1, NINJ2,
SLC25A36, SLC9A8, POU6F1, GLDC, WDR59, CUL4B, SMAD7, PLOD2, SUGP2, NCAN, GOSR1, LETMD1, NFAT5, MFHAS1, GMPR2, CCDC81, THOC2, HERC1, KTN1, PYGL, EIF4G1, CAPN1, JAK1, ALG13, HSD17B14,
PER3, TRIM29, ZNF507, RGS9, LAMP3, ARHGAP1, RNF220, GCLC, SLC17A9, WRAP73, AP3D1, CHST1, MYO9A, PURA, COL21A1, CPNE1, EPRS1, TSC1, APPL1, CCL17, PLCH1, TRIM24
